Gene set: LJP006 HME1 3H-radicicol-0.12
Species: Homo sapiens
Database: Enrichr library LINCS L1000 Chem Pert
Set type: genes differentially expressed after treatment with a drug or compound
Resource: https://clue.io/

Up-regulated or higher (41):
ALDH1A1, AMIGO2, ANK3, BAG3, CACYBP, CHORDC1, DDIT3, DLK1, DNAJA1, DNAJB1, EFNB2, EMX2, EZR, HERPUD1, HLA-DQA1, HMOX1, HSP90AA1, HSPA1A, HSPA2, HSPA6, HSPA8, HSPB1, HSPD1, HSPE1, HSPH1,
JMJD6, JUND, LIMCH1, MAP7, ME1, MLLT11, PEG3, PLIN2, PPP1R15A, PRPS2, RASSF2, SLC12A2, TBX2, TSPAN13, ZNF586, ZSCAN18

Down-regulated or lower (36):
ADH1B, APOD, AREG, CCNB1, CCND2, CFD, CHRDL1, CPVL, CSTA, DAPK1, DPT, DUOX2, FABP4, FHL1, FZD6, GSDME, HES1, IER3, KRT7, LTF, MYC, NKG7, NNMT, PFKP, RNF128,
S100A8, SCN3A, SRPX, TFPI2, TIPARP, TNC, TPSAB1, TPSB2, TSC22D3, UBE3C, VCAN
